Gene set: CPD001 MCF7 6H-mebendazole-10.0
Species: Homo sapiens
Database: Enrichr library LINCS L1000 Chem Pert
Set type: genes differentially expressed after treatment with a drug or compound
Resource: https://clue.io/

Up-regulated or higher (29):
CARMIL1 KANSL2 LYN ZPBP CNMD ZRSR2 FGF5 BHLHE40 ZNRF4 LDB3 BCL7A CPNE6 ZNF93 JPT2 POLR1HASP CASKIN2 LOC100506162 GLO1 HLF PTPN21 ZNHIT1 ZNF839 HLTF AMACR EIF1AX
ZZEF1 ZP2 ZNF84 ZZZ3

Down-regulated or lower (14):
CALM1 CAPNS1 CD7 CIB2 COPS8 CRK DLG4 DMPK EPHB2 MSX1 NPAS2 NPM1 TMEM258 ZXDB
